Gene list: BD-18-XC74_0.01uM
Species: Homo sapiens
Database: Harmonizome dataset NIBR DRUG-seq U2OS MoA Box Gene Expression Profiles
Description: Dose=0.01uM, Nitrendipine, L-Type Calcium Channel Blockers targeting CACNA1C, CACNA1S (Novartis, 4507)
Link: https://pubchem.ncbi.nlm.nih.gov/compound/4507
Set type: drug perturbation
Association: gene-drug perturbation associations by differential expression of gene following drug perturbation
Measurement: gene expression by RNA-seq

Increased expression (2):
- RPS9 (ribosomal protein S9)
- COX7C (cytochrome c oxidase subunit 7C)

Decreased expression (2):
MCCC2, RPL32
